Organism: Homo sapiens
Source: Enrichr library LINCS L1000 Chem Pert
Set type: genes differentially expressed after treatment with a drug or compound
Resource: https://clue.io/

Up-regulated or higher (16):
- IL1R1 (interleukin 1 receptor type 1)
- CSRP1 (cysteine and glycine rich protein 1)
- PRTN3 (proteinase 3)
- LMO4 (LIM domain only 4)
- CLC (Charcot-Leyden crystal galectin)
- PRG2 (proteoglycan 2, pro eosinophil major basic protein)
- CHI3L1 (chitinase 3 like 1)
- ELANE (elastase, neutrophil expressed)
- TNNT1 (troponin T1, slow skeletal type)
- BCL6 (BCL6 transcription repressor)
- RAC2 (Rac family small GTPase 2)
- LTF (lactotransferrin)
- SELENOP (selenoprotein P)
- ANXA3 (annexin A3)
- HSPA8 (heat shock protein family A (Hsp70) member 8)
- HTRA1 (HtrA serine peptidase 1)

Down-regulated or lower (51):
- RGS5 (regulator of G protein signaling 5)
- ITGB5 (integrin subunit beta 5)
- IGFBP3 (insulin like growth factor binding protein 3)
- LUM (lumican)
- NEFL (neurofilament light chain)
- MFAP3L (microfibril associated protein 3 like)
- GPC4 (glypican 4)
- CLEC2B (C-type lectin domain family 2 member B)
- LMCD1 (LIM and cysteine rich domains 1)
- XYLT1 (xylosyltransferase 1)
- NEDD9 (neural precursor cell expressed, developmentally down-regulated 9)
- CLIC3 (CLIC family member 3)
- GNG11 (G protein subunit gamma 11)
- GATA3 (GATA binding protein 3)
- EPHB2 (EPH receptor B2)
- GRIA2 (glutamate ionotropic receptor AMPA type subunit 2)
- TSPAN13 (tetraspanin 13)
- IGL (immunoglobulin lambda locus)
- NUAK1 (NUAK family kinase 1)
- PECAM1 (platelet and endothelial cell adhesion molecule 1)
- STK38L (serine/threonine kinase 38 like)
- SERPINE1 (serpin family E member 1)
- JAG1 (jagged canonical Notch ligand 1)
- AQP3 (aquaporin 3 (Gill blood group))
- ACKR3 (atypical chemokine receptor 3)
- EDN1 (endothelin 1)
- FHL1 (four and a half LIM domains 1)
- FKBP11 (FKBP prolyl isomerase 11)
- AKAP12 (A-kinase anchoring protein 12)
- MGP (matrix Gla protein)
- AQP1 (aquaporin 1 (Colton blood group))
- ABLIM1 (actin binding LIM protein 1)
- SERPINE2 (serpin family E member 2)
- BGN (biglycan)
- BHLHE40 (basic helix-loop-helix family member e40)
- BZW2 (basic leucine zipper and W2 domains 2)
- COL2A1 (collagen type II alpha 1 chain)
- NOX4 (NADPH oxidase 4)
- FGFR3 (fibroblast growth factor receptor 3)
- INHBA (inhibin subunit beta A)
- TPM1 (tropomyosin 1)
- SMAD7 (SMAD family member 7)
- CD93 (CD93 molecule)
- GNAS (GNAS complex locus)
- DNAJB1 (DnaJ heat shock protein family (Hsp40) member B1)
- VLDLR (very low density lipoprotein receptor)
- CYTH1 (cytohesin 1)
- LOX (lysyl oxidase)
- PRKCH (protein kinase C eta)
- IRAG2 (inositol 1,4,5-triphosphate receptor associated 2)
- IER3 (immediate early response 3)

Set: LJP009 HA1E 24H-D-4476-10
